28d TAN
Rattus norvegicus, Enrichr library TG GATES 2020

Set type: genes differentially expressed in rat or human cells and tissues after a compound
Resource: https://toxico.nibiohn.go.jp/english/

Genes (32):
Cstpp1, Mdm4, Ilf3, Inmt, Aqp1, Wnk1, LOC102555400, Bclaf1, Idi1, Cdc50b, Calcrl, Dnm1l, Pabpn1, Ltc4s, Tm7sf2, Cited2, Igf2bp3, Rps6kb1, Akr1c3l1, LOC102547700, Tent5c, Spag9, Mapk9, Zkscan1, Ugt2b,
Cyyr1, Atp8a1, Upb1, Mios, Simc1, Foxa3, Dusp6
